Set: CPC019 VCAP 6H-BRD-K11072542-10.0
Species: Homo sapiens
Database: Enrichr library LINCS L1000 Chem Pert
Set type: genes differentially expressed after treatment with a drug or compound
Resource: https://clue.io/

Up-regulated or higher (36):
CRLF2, CHRNA6, CHD3, ASXL2, ADGRB1, DSP, CCHCR1, CCNH, CASP10, BAHD1, EN2, STAT5B, EIF1AX, EBAG9, NPVF, HDHD5, C5, DAXX, EGFR, AKR1C3, MALT1, AMZ2, BAZ2A, CRYZ, MKNK1,
CLPP, HEBP2, CDC14A, CLEC4A, CRB1, HOXA11, LSM14A, TMCO1, DNAI2, REX1BD, AHNAK

Down-regulated or lower (42):
- ABCC5 (ATP binding cassette subfamily C member 5)
- AQP7 (aquaporin 7)
- ARID4B (AT-rich interaction domain 4B)
- ATP6V0A1 (ATPase H+ transporting V0 subunit a1)
- ATXN2L (ataxin 2 like)
- BEX4 (brain expressed X-linked 4)
- CALY (calcyon neuron specific vesicular protein)
- CAPG (capping actin protein, gelsolin like)
- CDC42EP4 (CDC42 effector protein 4)
- CHP2 (calcineurin like EF-hand protein 2)
- CLCNKB (chloride voltage-gated channel Kb)
- COL4A3 (collagen type IV alpha 3 chain)
- COPS7B (COP9 signalosome subunit 7B)
- COPS8 (COP9 signalosome subunit 8)
- COX7C (cytochrome c oxidase subunit 7C)
- CPA2 (carboxypeptidase A2)
- CYP1A2 (cytochrome P450 family 1 subfamily A member 2)
- DDX19A (DEAD-box helicase 19A)
- DMP1 (dentin matrix acidic phosphoprotein 1)
- FSD1 (fibronectin type III and SPRY domain containing 1)
- GJB3 (gap junction protein beta 3)
- ID4 (inhibitor of DNA binding 4)
- IDUA (alpha-L-iduronidase)
- IGF1R (insulin like growth factor 1 receptor)
- INO80B (INO80 complex subunit B)
- INTS9 (integrator complex subunit 9)
- ITGB1BP1 (integrin subunit beta 1 binding protein 1)
- KIF17 (kinesin family member 17)
- MVB12B (multivesicular body subunit 12B)
- NRG1 (neuregulin 1)
- OR10J1 (olfactory receptor family 10 subfamily J member 1)
- OSBPL7 (oxysterol binding protein like 7)
- PGAM1 (phosphoglycerate mutase 1)
- STK38 (serine/threonine kinase 38)
- UCP3 (uncoupling protein 3)
- ZNF148 (zinc finger protein 148)
- ZNF84 (zinc finger protein 84)
- ZNF862 (zinc finger protein 862)
- ZNF93 (zinc finger protein 93)
- ZNHIT1 (zinc finger HIT-type containing 1)
- ZRSR2 (zinc finger CCCH-type, RNA binding motif and serine/arginine rich 2)
- ZYX (zyxin)
